Organism: Mus musculus
Source: KEA3, kinase perturbations GEO library
Content: genes that change after a single kinase is perturbed (GEO study)

Genes (292):
Rps15, Dhrs3, Ier3, Igfbp3, Gstm2, Lgals1, Anxa3, Gadd45b, Igfbp6, Loxl1, Ptgs1, Ahcyl1, Nherf1, Prss12, Lox, Rpl7a, Gm16374, Fbln7, Arhgdib, F11r, Pfn2, Gsta4, S100a6, Rnd3, Cd248,
Atp5f1b, Grb10, Prdx1, Gclm, Sf3b1, Serping1, Ctla2a, Atp1b1, Cxcl12, Slc38a1, Lum, Tuba1b, Hspb1, Hspb8, Kdr, Bicc1, Rhoc, Timp3, E430024C06RIK, Cd9, Lama5, Metrnl, Ankrd13c, Mfap5, Ptgis,
Mdh2, Rpl41, Cebpd, Gapdh, Prg4, Gm7334, Sfrp1, 3930401B19Rik, Pbxip1, Stard10, Cavin2, Uqcrb, Ccnd1, Ndufb11, Eef1a1, Nkain4, Rps26, Hs3st1, Tmem119, Cd81, S100a10, Cyp1b1, Tuft1, Hoxa5, Ptprf,
Ctps1, Ccn3, Pcna, Tmsb4x, Oaz1-ps, Rras2, Rpl17-ps10, Slc16a1, Mgp, Syne2, Rspo1, Tgfb3, Esd, Ccnl1, Crip1, Tmbim4, Laptm4b, S100a11, Cyb5r3, Pmvk, Erh, Rps4l, Rps5, Aldh1a2, Eno1b,
Oaz1, Pacsin2, Serpinb6b, Myrf, Chchd2, Has1, Gclc, Ahcy, Ltbp3, Gask1b, Iscu, Smdt1, Gabarapl1, Fam162a, Nnat, Sat1, Rps11, Adamts1, Col4a2, Midn, Gng5, Vcp, LOC100505088, Ermp1, Ppp1r21,
Gpi1, Col4a1, Dnaja1, S100a16, P4ha1, Pde4b, Csnk1d, Ramp3, Ogn, Neo1, Josd1, Tmem176b, Col12a1, Psmb7, Pgk1, Rpl11, Mvk, Slc25a25, Ugdh, Mgst1, Arln, Gata6, Slc43a3, Dap, Nr4a1,
Kcnab1, Laptm4a, Rhob, Upk3b, Atp5f1d, Rps3, Igfbp4, Kctd10, Igf2, Fdx1, Selenop, Stk26, Ucp2, Alad, Cd200, Chchd2l2, Sqle, Dag1, Hacd4, Cox14, Tinagl1, Uqcr11, Rpl10, Psma2, Cox6a1,
Rgs2, Rpl36al, 1200016E24RIK, Emd, Spon2, Rpl6, Rps19, Procr, Nfkbia, Rbp1, Akap12, Ninj1, Slc25a3, Gpx4, Tm4sf1, Phf5a, Tgm2, Pdpn, Podxl, Dusp1, Atf5, Bex3, Nfil3, Lbp, Tmem14c,
Bnc1, Por, Rpl17-ps9, Igfbp2, Tpi1, Rps6-ps4, Tuba4a, Col11a1, Fxyd5, Pgrmc1, Bcl9l, Pdlim1, Ezr, Tmem176a, Ubr4, Gas6, Areg, Dcn, 1200015M12Rik, Rpl3, Gm13363, Ifrd1, Lpl, Ptp4a1, Ptma,
Ltbp2, Angptl7, Snta1, Tmem98, Rps14, Gas1, Pmp22, Rps27l, Coxfa4, Pkm, Akt1, Scd1, Gm5805, Klf4, Ppp1r15a, LOC100504949, Aldh1a1, Xist, Ndfip1, Fst, Rhou, Anxa5, H2az1, Sqstm1, Eno1,
Tiparp, Bsg, Sprr2a2, Hax1, Dcxr, Mrpl23, Tpd52, C3, Lgals3, Ghr, Clic4, Ctsl, H19, B4galt1, Mif, Dgat1, C1s1, Fn1, Wt1, Inmt, Prnp, Id2, Got1, Tob2, Plac8,
Ajuba, Rnf130, Fbln5, Naca, Gpm6a, Fth1, Dkk3, 6720475J19Rik, Hsp90aa1, Ugt1a10, Cstb, Mknk2, Egln2, Fgf18, Plod2, Rps23, Crabp2

Set: AKT1 KO MOUSE GSE2746 SAMPLE 221
